Organism: Homo sapiens
Source: Enrichr library LINCS L1000 Chem Pert
Set type: genes differentially expressed after treatment with a drug or compound
Resource: https://clue.io/

Up-regulated or higher (12):
- SKIC2 (SKI2 subunit of superkiller complex)
- CEP57 (centrosomal protein 57)
- SMNDC1 (survival motor neuron domain containing 1)
- BCAN (brevican)
- C2 (complement C2)
- ASPH (aspartate beta-hydroxylase)
- DCK (deoxycytidine kinase)
- DUSP14 (dual specificity phosphatase 14)
- ICAM3 (intercellular adhesion molecule 3)
- PTK2B (protein tyrosine kinase 2 beta)
- ACTB (actin beta)
- MSH6 (mutS homolog 6)

Down-regulated or lower (10):
ACSF2 ARHGAP28 CACNA1I CCDC144A CD80 CLEC7A EIF5A GJA5 GOSR1 PPIA

Set: CPC004 HT29 6H-pioglitazone hydrochloride-10.0
